Set: dropropizine-2398
Species: Homo sapiens
Database: Harmonizome dataset CMAP Signatures of Differentially Expressed Genes for Small Molecules
Set type: small molecule perturbation
Association: gene-small molecule associations by differential expression of gene following small molecule perturbation
Measurement: gene expression by microarray

Increased expression (99):
ABCG4, ABHD17B, ADAMTS8, ADAMTS9, ADGRL1, AKR1C1, ALDH4A1, AMACR, AP4S1, APAF1, APCS, APOBEC3C, AVL9, BTN2A2, CASP10, CCDC106, CD200, CDC42BPA, CDX1, CEACAM6, CHGB, CTSF, CXXC4, DDX17, DEFA4,
DHRS9, DNAJC1, EIF1, EMC3, EMSY, ENTPD5, EXPH5, FERMT1, FLJ11292, FOXO4, GABARAPL1, GLB1L, HDAC6, HSD17B6, HTR4, IFNA14, INHBA, KCNIP1, KIF1C, L3MBTL1, LAD1, LBX1, LINC00652, LRP1, MAGEA5P,
MAP7, MST1, MYCNOS, N4BP2L2-IT2, NMT2, NR2F1, NR4A1, NRF1, NRL, NUP188, OSBPL7, PAX9, PCGF3, PDE3B, PDE8B, PDLIM2, PGAP3, PLK4, POU6F2, PPP2R2B, QSER1, RPL13P5, RUNX1T1, SERPINB3, SFI1,
SLC4A4, SNAPC5, SNPH, SOS2, SPRR1B, SS18, STBD1, STS, STYK1, TBC1D17, TBC1D9, TBX2, TGFB1I1, TGFBR2, TNNT2, TTC38, UBOX5, UBXN1, USP2, VEZT, ZC3H7B, ZNF177, ZNF185, ZNF34

Decreased expression (98):
RARS1, BHLHE41, NPFFR1, PRKG2, TUBA3C, ITGB7, BRIX1, CA11, AXIN1, POLM, SMYD5, RPA4, SLC3A1, NCS1, ERN2, SCML1, ZNF747, IER3, AEN, TET3, PYCR1, MAP1S, L2HGDH, CCS, PITPNM1,
TUT1, MANSC1, VPS37B, LRRK1, DENND2D, SCAI, DDN, SETD1A, ZHX2, ADA2, MKS1, CDR2L, PLCB3, POMZP3, LRP2, MTA2, CYP2R1, FAM163A, CAPN1, YY2, DKK2, OCEL1, GSTZ1, SMG1, ZNF665,
TEC, SULT1B1, ATP8B2, PADI1, ANAPC2, AHR, RELB, H4C11, LAIR2, ACVR1, ETAA1, DGCR11, UBXN6, CAPN5, IFT88, AGO4, ERCC4, HOPX, CERT1, NR1H2, RAB33B, ZNF493, BICRA, SLITRK5, SLPI,
RBM42, ZBTB39, TSPAN32, HDAC5, ARSB, JUNB, SPATA2L, RNF126P1, CLCF1, TASP1, USP19, CST3, GSTCD, CEP97, ZNF710, BACE1, CHMP1A, FAM184A, RNF121, LRP5, EEF1AKMT3, PLPPR3, ZKSCAN3
